Mebendazole_SW 1088
Homo sapiens, Harmonizome dataset Tahoe Therapeutics Tahoe 100M Perturbation Atlas

Mebendazole perturbation in SW 1088 cell line (Tahoe Therapeutics)

Set type: drug perturbation
Association: gene-drug perturbation associations by differential expression of gene following drug perturbation
Measurement: gene expression by RNA-seq

Increased expression (100):
FTH1, MT2A, COL6A3, B2M, ADM, CALR, SDC4, VEGFA, TMSB10, MYH9, HLA-A, POLR2A, CXCL8, HOOK2, IGFBP6, PLEC, PTPN12, HSPA9, ENO2, SMURF1, HIVEP2, RSAD2, MCL1, ARID4B, DDIT4,
MUC2, IGF2, FAM13A, NALF1, SERPINE1, FNDC3B, RPL7A, SRRM2, FLNA, EEF2, RERE, RPL12, FMNL2, TPM2, SEPTIN2, WDFY2, UBA6, COL6A2, BBX, TNIP1, RNF213, MAP2K1, BCKDHB, GBE1, SEM1,
NCOR2, ACTG1, DSCAM, MGRN1, PRELID2, PPP1R18, PTGS2, SUPT5H, MUC5AC, PTPRJ, OPTN, DOCK5, TGFB1, EIF2S2, ARPC3, LRRFIP1, FLNB, GPRC5A, IPMK, EEF1G, SF3A1, RPL27, ANKHD1, CUX1, RPL37A,
TSPYL2, MAP3K2, ASCC3, UBR4, AFDN, RPL28, IL32, PLEKHA4, ITGA2, RPS21, DSG2, G0S2, SVIL, MKI67, RPS14, L1CAM, FAM168B, HSPA8, NBR1, NUB1, ZNF638, CDK5RAP2, ATXN7, CEMIP, RBM5

Decreased expression (100):
GAPDH TGFBI IGFBP3 HSPA5 VIM ERRFI1 SEC31A STC1 HYCC1 HMGA2 LOX CALD1 HSP90B1 GLIS3 SEMA5A MAP1B ANXA2 VCL TRIO CADM1 UBE2H RRBP1 RABGEF1 BRAF CALU
CANX PHLDA1 CAV1 FNDC3A SLC4A7 QKI USP9X COL1A2 TRA2A ARRDC3 ANKIB1 LDHA CAPZA1 F3 MRTFA GNAS MAP4 RPS6KC1 H3-3B ECE1 ELL2 ERO1A APLP2 MBD5 ITGAV
ARIH1 CDK6 EPAS1 RASAL2 GNB1 SETBP1 SERPINE2 RTN4 CFDP1 CDH13 HIPK2 MAP4K4 STK17A MYOF NIPBL DHRSX NKTR SEPTIN7 SPDYA RPL37 MAPK8 GPCPD1 PIK3R1 ETS1 MMAB
SRPK2 PPP6R3 TNNC1 SND1 AHR RBM39 WTAP ITPR2 RBMS1 EXT1 LAMC1 FBXW11 TTC3 TFPI ERC2 MEF2A RICTOR MATR3 AOPEP TAX1BP1 TMEM123 SLC38A2 P4HA2 AKAP9 SEMA3A
